Perindopril (erbumine)_BT-474
Homo sapiens, Harmonizome dataset Tahoe Therapeutics Tahoe 100M Perturbation Atlas

Perindopril (erbumine) perturbation in BT-474 cell line (Tahoe Therapeutics)

Set type: drug perturbation
Association: gene-drug perturbation associations by differential expression of gene following drug perturbation
Measurement: gene expression by RNA-seq

Increased expression (100):
NCOA3, VMP1, HMGCS1, ITCH, GRB10, NDRG1, STAT1, CEP250, CLTC, FBXL20, SBF2, PTK2, VEGFA, PDLIM5, ZNF292, P4HA1, CCNY, HSP90AB1, ACSS2, HNRNPC, SP100, LPP, KMT2C, SMYD3, AGAP1,
DSPP, LIMCH1, MCU, TRPC4AP, CTNNA1, LUC7L3, BNIP3L, DTNA, SMG1, PPP6R3, FXR1, MCL1, HUWE1, ARHGAP26, RAB22A, PARP14, KMT2E, UNC13B, ITPR1, FAM219A, USO1, ZBTB20, NRIP1, YEATS2, EIF2AK2,
INTS6, LARGE1, YAP1, UBA6, USP53, BBX, RPS6KB1, RAD51B, ESYT2, MACF1, AFF1, ADAR, FAM13A, RCOR1, PRELID2, TPD52, AHCTF1, SPTAN1, EGFR, SCFD1, SYNE2, ZNF148, GBE1, PLSCR1, LDHA,
TMEM165, FAM168A, DENND1A, ANKRD36C, SERPINA3, MIPOL1, PUM2, RAB6A, ARIH1, TBC1D8, TPM3, SHANK2, LARP4B, ZSWIM6, TRIP12, USP9X, HNRNPA2B1, LRRFIP1, PTPRN2, CUL3, RBM47, CCNL1, VCL, UBR5, KDM2A

Decreased expression (100):
RPL23 RPL19 ERBB2 FTH1 YWHAB HSPA5 LASP1 SLC38A1 S100A8 CATSPERB RNF19A RARRES1 AHNAK TMSB10 PSMD3 NTN4 CCND1 MARCKS TPT1 SERPINB4 SERPINB3 S100A9 PTMA DUSP16 CYP1B1
OSMR MT2A CCNI GAPDH ACTG1 CALM1 RPL35A SMIM14 RPLP1 IER3 SLC7A2 NCOA7 CEMIP YPEL2 KAZN TMSB4X DDX5 TP53INP2 RPLP0 GNAS RPL34 LOC102724023 GDPD1 TNNC1 LOC112694756
MIEN1 ALDH3B2 PFDN4 PHLDB2 PIK3R3 SDC4 PPDPF INSR ARID5B BCAS1 EXT1 RPL32 NUCKS1 MLLT6 BASP1 CD55 VIM RPS8 ST3GAL1 SOX4 KRT18 FNDC3A ERGIC1 ZNF217 CDK12
LRP1B RPS19 S100A10 RAD21 SPTSSA XBP1 SGMS1 FNDC3B AUTS2 RPS24 ALCAM MYL12B PSMB3 EIF1 SEC62 VAV3 ANKRD30A LMAN1 MATR3 SOD2 TRPS1 SERF2 ITFG1 RPS21 NFIA
